IRF9 OE HUMAN GSE50002 CREEDSID GENE 1662 DOWN
Homo sapiens, ChEA3 benchmark signatures

Content: genes that go down after a single transcription factor is knocked out, knocked down or overexpressed (GEO study)

Genes (232):
PLAC8, CCDC138, LBR, GTF3C4, SNORA73A, FAM13B, VPS37B, ANKRD1, GTF2H1, PPP1R3A, S100A3, SEMA5A, SCARNA17, LGALS9, OGFR, MED22, SNORA61, MRPS28, TENT5D, SNORA19, CHPT1, FMO3, SERPINB9, IPPK, ISG15,
GJB4, CCN2, PLPP3, GTSF1, CPNE2, LATS2, WFDC12, ASTE1, SAMD9L, CPS1, MIR186, MITD1, DDIAS, STAT2, PLSCR2, TLR3, TDRD7, STAT1, C1GALT1C1, RRAS2, SLC35E3, ABCA1, NUAK1, TAP1, KANK4,
TOMM5, ORM1, PLEC, SNORD47, AHNAK, SCARB2, TRMT61A, SLC30A4, MRPL20, B4GALT5, BTBD10, EID3, IFI27, PTGR2, IRF7, CD52, LIMD1, DUSP10, IRGM, RNF213, DCP2, SNORD38A, TRIM21, PLK3, CSTF3,
GBP2, EFNB2, SNORD22, TAGLN, IFITM3, MGA, IFI44, ARRDC3, IFIT1, SNORA73B, FASTKD2, DBR1, SLC20A1, DDX24, MINDY3, SPO11, SNORD87, IFIT3, SULT1E1, CYLD, CFAP69, OTUD1, RIOK1, APCDD1, CALCA,
TIMM10, MNDA, BRMS1, TGFBRAP1, SP100, LGR6, DLX2, SNORD15A, SEC11C, IL17D, MACC1, OAS2, ELFN1, TRIM25, PMP2, ATP6V1B2, IRF9, SMAD7, SETDB2, FOLH1, HNRNPA3, CCDC25, PTGS2, HEXD, DSCC1,
MIR19A, NECTIN1, PWWP3B, ID3, CEMIP2, GON4L, ID1, FAM110C, IFI35, RIGI, LGALS3BP, S100A7A, EIF2AK2, DUSP6, FUS, POLB, CENPK, ZNFX1, RSAD2, RDH14, MLLT11, HMGN5, CADM4, HEXA, KRT6A,
FAM3C, OASL, CHCHD4, AMOTL2, GBP3, TRIM14, UPF2, SPINK8, RMDN2, MARCHF5, PADI1, BST2, SNORA75, MYC, PDCD10, GCNT3, GPCPD1, MALAT1, SCARNA13, DNM3OS, GBP7, RND3, USP18, DTX3L, MIR491,
HIGD1A, RNF24, PHLDB2, MRPL46, TENT5A, GALC, TTC7B, HELZ2, GTF3C6, CCL5, SERF2, UBE2L6, ABHD12, MCAM, TMEM106A, PTPN22, MTMR10, TOP1, MOV10, CENPQ, CABLES2, DDX60, NDUFB2, FLVCR2, MAF,
CTDSP1, MX2, CENPW, RDH10, TAPBP, CAVIN2, TRIM26, TOR1AIP1, OAS3, CITED1, RTP4, FGB, CSRNP1, ZC3H13, HERC6, ADAR, TOR3A, RPS21, SNORD73B, ZNHIT6, PDK4, TMEM81, AKAP12, XAF1, MX1,
SNORD52, EXOSC2, ERAP1, PARP14, NCR1, EEF1AKMT1, ZDHHC23
